Gene set: Genes Changed In Foxp2/Olfm3-expressing Neurons Of zQ175DN Vs WT PMID32681824
Species: Mus musculus
Database: Enrichr library HDSigDB Mouse 2021
Study: PMID:32681824
Set type: gene signatures collected for Huntington's disease research
Resource: https://www.hdinhd.org/

Genes (612):
Golgb1, Epb41, Nxpe4, Dhx30, Pdzd2, Cadm2, Macrod2, Desi1, Plcxd3, Fras1, Lmtk2, Tulp4, Itpr1, Nbea, Npas2, Pde7b, Alk, Cap2, Myo9a, Dlgap2, Rgs20, Rnf150, Kcnb2, Upf3b, Gpm6b,
Ptprn, Sik3, Mapk1, Wasf1, Spon1, Stxbp5, Flnb, Gpr45, Ank2, Nrcam, Slc44a1, Grm5, Grik2, Ppp1r2, Srrm4, Ogt, Sfpq, Kirrel3, Akap9, Gnao1, Slit2, Syn1, Sorbs2, Man1a2, Mmp16,
Pdcd4, Plp1, Zbtb11, Tle4, Ankfn1, Nos1ap, Kcnip1, Pclo, Tln2, Cntn3, Grik4, Krit1, Hcn1, Zdhhc14, Sorl1, Sorcs2, Neto2, Nr4a1, Sntg1, Kcnq5, Ckb, Garem1, Hecw2, Mat2a, Kcnma1,
Atp6v0b, Cplx2, Unc5d, Csmd3, Ptprm, Adgrb2, Neto1, Clvs1, Gsg1l, Dlg1, Dock11, Zranb2, Ahcyl1, Dennd1b, Arhgef3, Rph3a, Galnt16, Arb2a, Ddx50, Myt1l, Slc44a5, Pde1b, Ap2b1, Hs2st1, Syt16,
Micu1, Elapor1, Ssbp4, Camkv, Cyp46a1, Abr, Cbl, Lrp1b, Ngef, Pcca, Zmynd8, Cracdl, Frmd5, Pcsk1n, Hs3st5, Srgap3, Gabrg3, Nebl, Scn4b, Lrpap1, Sec14l1, Osbpl3, Rasgef1a, Tbc1d8, Foxn3,
Parp8, Ranbp2, Kif5a, Upp2, Arl3, Brinp1, Cdh10, Rbfox2, Galnt13, Ccdc30, Gnal, Cdh11, Sf3b1, Sgcd, Tnrc6c, Chn2, Dmd, Ube3a, Ptchd4, Slc25a25, Lmo4, Sytl5, Cntnap2, Rhobtb2, Calm2,
Btaf1, Snap25, Baiap2, Mark1, Kdm2b, Osbpl9, Pde4d, Rock2, Specc1, Ano6, Ahi1, Actn2, Lsamp, Tmcc1, Nedd4l, Fubp1, Gphn, Bbs9, Mest, Lhfpl3, Cdh9, Xkr4, Speg, Cdc42bpa, Cacna2d3,
Hivep2, Cdh8, Arhgap32, Otof, Rora, Rgs7, Nptn, Atp8a2, Atp1b1, Ptpn5, Nrxn3, Hs6st2, Rgs9, Dgkb, Dlgap1, Slc4a10, Stag1, Lingo2, Negr1, Plxna4, Nin, Arhgap10, R3hdm1, Bcr, Brk1,
Large1, Plcb1, Dennd1a, Cdh18, Tnr, Dgki, Cdk17, Frmd4b, Pcbp3, Homer1, Trim9, Itch, Ubn2, Necab1, Phlpp1, Ccser1, Sema3e, Camk2d, Ryr3, Epha6, Tacc1, Celf1, Map3k13, Gmds, Nyap2,
Tcaf1, Tenm4, Ppp2r2a, Sez6, Ttc19, Nf1, Rgs7bp, Gad2, Ryr1, Slc8a1, Ttr, Dcaf6, Ankrd33b, Adcy2, Exoc4, Gls, Slc6a6, Vsnl1, Igf1r, Sobp, Actb, Oxr1, Pdzrn4, Tsnax, C2cd5,
Rps6ka3, Rsrp1, Ptprt, Abat, Ttyh3, Oxct1, Fndc3b, Camk2a, Gng7, Ppm1l, Cpe, Syt6, Atp2a2, Slc22a23, Olfm3, Slc7a14, Tmtc2, Stox2, Etv5, Atp2c1, Gpr63, Tac1, Cd47, Pbx1, Ranbp17,
Grm3, Foxp2, Rbm20, Map2, Cst3, Fnip2, Esrrg, Per2, Ptk2, Pde4a, Srsf5, Usp28, Myo16, Gabra2, Unc13a, Ankib1, Cacnb2, Enox1, Cacna1e, Med13l, Tbl1x, Adcy3, Tmem117, Slc4a4, Tmem196,
Nmnat2, Unc5c, Ndrg4, Spred1, Ppp1r1b, Per1, Atf6, Sorcs1, Evl, Nrg3, Rcan2, Camta1, Zbtb20, Rbfox1, Vwc2l, Inf2, Slc2a13, Gprin3, Nrxn2, Rnf112, Sybu, Ralyl, Pja2, Aff4, Zfyve28,
Meis2, Celf2, Hdac9, Epha7, Kcnd2, Prkacb, Rbms3, Lrba, Exoc6b, Snrpn, Frmd4a, Scn1a, Rap1gap, Dgkh, Cacna2d1, Pak5, Htr4, Kif1a, Cacna1b, Plcl1, Ppm1h, Srek1, Prkar1b, Hs3st4, Prkd1,
Smc3, Cnksr2, Lrp6, Nkain2, Rmdn1, Braf, Plcl2, Tmod1, Arpp19, Camk1d, Robo2, Snx25, Atxn1, Ppm1e, Bach2, Ppp4r4, Penk, Mark2, St6galnac3, Wscd2, Ppfia2, Morf4l1, Epb41l4b, Itsn2, Herc1,
Gpatch8, Chst11, Lrrc4c, Hip1r, Galntl6, Dgkz, Magi2, Galnt17, Camk2b, Trio, Deptor, Hivep3, Slc22a3, Zc3h12c, Rgs11, Pcdh15, Cyrib, Ptprs, Gria4, Sergef, Reps2, Gad1, mt-Nd1, Syn3, Snx29,
Ablim1, Lrrtm4, Syne1, Drd1, Tial1, Rxrg, Tenm3, Mecp2, Acyp2, Lmo2, Runx2, Nlgn1, Creb1, Mpc1, Tcf4, Pcsk2, Nav2, Hnrnpdl, Thrb, Sik2, Col27a1, Tet2, Tpm1, Arhgap39, Arid5b,
Ptprg, Ptk2b, Wwc1, Nr3c2, Garnl3, Foxp1, Slit3, Cntnap3, Dnm1, Dclk1, Gabbr2, Fgf14, Grin2a, Kctd16, Wipf3, Cdkl5, Ttyh1, Sort1, Sema6d, Ccdc85a, Ubr5, Epha4, Rufy3, Gpc6, Gulp1,
Qtman, Adcy5, Tll1, Ntm, Pam, Tenm1, Nrg1, Pde4b, Mbnl2, mt-Co3, Znrf1, Lzts3, Efr3b, Bsn, Fgf12, Kcnd3, Pde1a, Pak3, Fbxw4, Carmil1, Ttc3, Kctd1, Rere, Osbpl8, Slc35f1,
Tef, Rbm25, Gria1, mt-Nd4, Pnisr, Sema5b, Ubash3b, Kcnk2, Ripor2, Shank2, Brinp3, Sema3a, Hap1, Usp29, Tgfa, Scaper, Kctd8, Sh3rf3, Ubl3, Adgrb1, Fus, Spock2, Ext1, Tnik, Gabrb1,
Bicra, Kcnab1, Clstn3, Utrn, Pmepa1, Ttc28, Rimbp2, Ankrd11, Etnk1, Tmem191, Gpr158, Nell1, Frmpd4, Pkig, Pdzd4, Jph4, Grid2, Otud7b, Pcp4, Bcl11b, Mgat4c, Slc24a2, Cnr1, Ppp1r1a, Ptprd,
Usp7, Pbx3, Dpp10, Serpine2, Phc2, Gpr137c, Spred2, Tmtc1, Cttnbp2, Zscan26, Magi3, Phactr1, Pde10a, Edil3, Agbl4, Dock3, Ppp1r37, Cacng4, Pitpnc1, Arhgap20, Mgll, mt-Co2, Dpp6, Ramp1, Ppp3ca,
Mctp1, Dab1, Syt7, Mdh1, Strip2, Mast4, Uty, Strn, Meis1, Nnat, Srgap1, Atp8a1, Cntn5, Dip2b, Ehmt1, Ric8b, Atp2b1, Atp9a, Rabep1, P4ha1, Cdk14, Trpm3, Nol4, Rabgap1l, Diaph2,
Elmod1, Gsk3b, Stxbp5l, Dok6, Cux1, Sgcz, Pid1, Ptk7, Prkcb, Plekha5, Kmt2a, Kank3, Erbb4, Dip2c, Arel1, Adarb2, Celf5, Atp1a3, N4bp2l1, Lrrk2, Mtcl1, Gabra4, Rbfox3, Runx1t1, Pcdh7,
Asic2, Pcdh17, Pcdh9, Peli2, Me3, Gpm6a, Mdga2, Adgrl3, Mkln1, Ntrk2, Alcam, Ntrk3
